TAK-733_SW 900
Homo sapiens, Harmonizome dataset Tahoe Therapeutics Tahoe 100M Perturbation Atlas

TAK-733 perturbation in SW 900 cell line (Tahoe Therapeutics)

Set type: drug perturbation
Association: gene-drug perturbation associations by differential expression of gene following drug perturbation
Measurement: gene expression by RNA-seq

Increased expression (100):
- STC2 (stanniocalcin 2)
- FAT1 (FAT atypical cadherin 1)
- MYH9 (myosin heavy chain 9)
- GALNT2 (polypeptide N-acetylgalactosaminyltransferase 2)
- VEGFA (vascular endothelial growth factor A)
- CD109 (CD109 molecule)
- TRIO (trio Rho guanine nucleotide exchange factor)
- NFE2L2 (NFE2 like bZIP transcription factor 2)
- SMAD3 (SMAD family member 3)
- SFTPA2 (surfactant protein A2)
- NR3C1 (nuclear receptor subfamily 3 group C member 1)
- SHB (SH2 domain containing adaptor protein B)
- EXT1 (exostosin glycosyltransferase 1)
- HIPK2 (homeodomain interacting protein kinase 2)
- RUNX1 (RUNX family transcription factor 1)
- HIVEP2 (HIVEP zinc finger 2)
- CRIM1 (cysteine rich transmembrane BMP regulator 1)
- PRRC2C (proline rich coiled-coil 2C)
- ENAH (ENAH actin regulator)
- MYOF (myoferlin)
- PLOD2 (procollagen-lysine,2-oxoglutarate 5-dioxygenase 2)
- SEPTIN9 (septin 9)
- IL6ST (interleukin 6 cytokine family signal transducer)
- PLEC (plectin)
- HSPA8 (heat shock protein family A (Hsp70) member 8)
- AHRR (aryl hydrocarbon receptor repressor)
- FLNA (filamin A)
- EEF2 (eukaryotic translation elongation factor 2)
- APP (amyloid beta precursor protein)
- TIPARP (TCDD inducible poly(ADP-ribose) polymerase)
- HSP90AA1 (heat shock protein 90 alpha family class A member 1)
- PABPC1 (poly(A) binding protein cytoplasmic 1)
- RACK1 (receptor for activated C kinase 1)
- SPTBN1 (spectrin beta, non-erythrocytic 1)
- CYP1B1 (cytochrome P450 family 1 subfamily B member 1)
- SAMD4A (sterile alpha motif domain containing 4A)
- APLP2 (amyloid beta precursor like protein 2)
- TBC1D8 (TBC1 domain family member 8)
- CFB (complement factor B)
- DST (dystonin)
- TXNRD1 (thioredoxin reductase 1)
- SIPA1L2 (signal induced proliferation associated 1 like 2)
- ARRDC3 (arrestin domain containing 3)
- SF3B1 (splicing factor 3b subunit 1)
- GPRC5A (G protein-coupled receptor class C group 5 member A)
- NXN (nucleoredoxin)
- LIMCH1 (LIM and calponin homology domains 1)
- SSH1 (slingshot protein phosphatase 1)
- EREG (epiregulin)
- TXNIP (thioredoxin interacting protein)
- RBPMS (RNA binding protein, mRNA processing factor)
- SLC2A1 (solute carrier family 2 member 1)
- DSTN (destrin, actin depolymerizing factor)
- ANKRD28 (ankyrin repeat domain 28)
- ACBD6 (acyl-CoA binding domain containing 6)
- RNF220 (ring finger protein 220)
- ELF3 (E74 like ETS transcription factor 3)
- PPP1R15A (protein phosphatase 1 regulatory subunit 15A)
- CEMIP2 (cell migration inducing hyaluronidase 2)
- UBR4 (ubiquitin protein ligase E3 component n-recognin 4)
- LMNA (lamin A/C)
- ANKRD11 (ankyrin repeat domain 11)
- CAB39 (calcium binding protein 39)
- HUWE1 (HECT, UBA and WWE domain containing E3 ubiquitin protein ligase 1)
- ZMIZ1 (zinc finger MIZ-type containing 1)
- GLUL (glutamate-ammonia ligase)
- SMYD3 (SET and MYND domain containing 3)
- RNASE12 (ribonuclease A family member 12 (inactive))
- LOC112694756 (uncharaterized LOC112694756)
- NUMA1 (nuclear mitotic apparatus protein 1)
- B2M (beta-2-microglobulin)
- SH3BP4 (SH3 domain binding protein 4)
- NPAS2 (neuronal PAS domain protein 2)
- SLC6A6 (solute carrier family 6 member 6)
- GAK (cyclin G associated kinase)
- ARHGAP35 (Rho GTPase activating protein 35)
- RNF213 (ring finger protein 213)
- NPM1 (nucleophosmin 1)
- NFE2L1 (NFE2 like bZIP transcription factor 1)
- AHDC1 (AT-hook DNA binding motif containing 1)
- VAPA (VAMP associated protein A)
- PCDH7 (protocadherin 7)
- AHNAK2 (AHNAK nucleoprotein 2)
- SRRM2 (serine/arginine repetitive matrix 2)
- TPRA1 (transmembrane protein adipocyte associated 1)
- ACTG1 (actin gamma 1)
- KMT2C (lysine methyltransferase 2C)
- PXMP2 (peroxisomal membrane protein 2)
- PALLD (palladin, cytoskeletal associated protein)
- HSPA1A (heat shock protein family A (Hsp70) member 1A)
- CPEB4 (cytoplasmic polyadenylation element binding protein 4)
- MB21D2 (Mab-21 domain containing 2)
- CSNK1A1 (casein kinase 1 alpha 1)
- VPS13B (vacuolar protein sorting 13 homolog B)
- CDH11 (cadherin 11)
- RIPK4 (receptor interacting serine/threonine kinase 4)
- CORO1C (coronin 1C)
- LAMC1 (laminin subunit gamma 1)
- ATF3 (activating transcription factor 3)
- BHLHE40 (basic helix-loop-helix family member e40)

Decreased expression (100):
- NRG1 (neuregulin 1)
- HMGA2 (high mobility group AT-hook 2)
- FN1 (fibronectin 1)
- PTGS2 (prostaglandin-endoperoxide synthase 2)
- PTMA (prothymosin alpha)
- TMSB10 (thymosin beta 10)
- ITGA1 (integrin subunit alpha 1)
- GAPDH (glyceraldehyde-3-phosphate dehydrogenase)
- EFNA5 (ephrin A5)
- MT2A (metallothionein 2A)
- ITGA2 (integrin subunit alpha 2)
- IFI27 (interferon alpha inducible protein 27)
- ASPH (aspartate beta-hydroxylase)
- GLIS3 (GLIS family zinc finger 3)
- S100A6 (S100 calcium binding protein A6)
- RAI14 (retinoic acid induced 14)
- TMEM165 (transmembrane protein 165)
- HSPA5 (heat shock protein family A (Hsp70) member 5)
- CXCL8 (C-X-C motif chemokine ligand 8)
- VIM (vimentin)
- SLC5A3 (solute carrier family 5 member 3)
- TPT1 (tumor protein, translationally-controlled 1)
- ETV1 (ETS variant transcription factor 1)
- ENO2 (enolase 2)
- APBB2 (amyloid beta precursor protein binding family B member 2)
- VMP1 (vacuole membrane protein 1)
- SCD (stearoyl-CoA desaturase)
- RTN4 (reticulon 4)
- ZC3HAV1 (zinc finger CCCH-type containing, antiviral 1)
- TAS2R14 (taste 2 receptor member 14)
- MRPS6 (mitochondrial ribosomal protein S6)
- HMGA1 (high mobility group AT-hook 1)
- PLIN2 (perilipin 2)
- SPAG9 (sperm associated antigen 9)
- VCL (vinculin)
- WWTR1 (WW domain containing transcription regulator 1)
- WSB1 (WD repeat and SOCS box containing 1)
- TMSB4X (thymosin beta 4 X-linked)
- FTL (ferritin light chain)
- GNAS (GNAS complex locus)
- PTPN12 (protein tyrosine phosphatase non-receptor type 12)
- RPS6 (ribosomal protein S6)
- IL6 (interleukin 6)
- CD55 (CD55 molecule (Cromer blood group))
- TM4SF1 (transmembrane 4 L six family member 1)
- FNDC3B (fibronectin type III domain containing 3B)
- SMOX (spermine oxidase)
- RPL35A (ribosomal protein L35a)
- SOX4 (SRY-box transcription factor 4)
- RPS24 (ribosomal protein S24)
- IER3 (immediate early response 3)
- ZMYND8 (zinc finger MYND-type containing 8)
- TGFA (transforming growth factor alpha)
- DUSP5 (dual specificity phosphatase 5)
- IGFBP3 (insulin like growth factor binding protein 3)
- FBXO11 (F-box protein 11)
- HILPDA (hypoxia inducible lipid droplet associated)
- PARD3 (par-3 family cell polarity regulator)
- RICTOR (RPTOR independent companion of MTOR complex 2)
- GCC2 (GRIP and coiled-coil domain containing 2)
- BLZF1 (basic leucine zipper nuclear factor 1)
- EGR1 (early growth response 1)
- NUCKS1 (nuclear casein kinase and cyclin dependent kinase substrate 1)
- CTSD (cathepsin D)
- LGALS1 (galectin 1)
- TFPI (tissue factor pathway inhibitor)
- OASL (2'-5'-oligoadenylate synthetase like)
- PDE4D (phosphodiesterase 4D)
- NAMPT (nicotinamide phosphoribosyltransferase)
- RPLP1 (ribosomal protein lateral stalk subunit P1)
- HIF1A (hypoxia inducible factor 1 subunit alpha)
- ARPC2 (actin related protein 2/3 complex subunit 2)
- ZFP36L1 (ZFP36 like 1 zinc finger CCCH-type)
- RABGEF1 (RAB guanine nucleotide exchange factor 1)
- DCBLD2 (discoidin, CUB and LCCL domain containing 2)
- SYT1 (synaptotagmin 1)
- KMT2E (lysine methyltransferase 2E (inactive))
- LOX (lysyl oxidase)
- IRAK3 (interleukin 1 receptor associated kinase 3)
- MKLN1 (muskelin 1)
- CNIH3 (cornichon family AMPA receptor auxiliary protein 3)
- VEGFC (vascular endothelial growth factor C)
- TSC22D1 (TSC22 domain family member 1)
- IRF2BP2 (interferon regulatory factor 2 binding protein 2)
- LY6E (lymphocyte antigen 6 family member E)
- MBD5 (methyl-CpG binding domain protein 5)
- PCNX4 (pecanex 4)
- RPLP2 (ribosomal protein lateral stalk subunit P2)
- RASSF8 (Ras association domain family member 8)
- TENM4 (teneurin transmembrane protein 4)
- KHDRBS1 (KH RNA binding domain containing, signal transduction associated 1)
- OSMR (oncostatin M receptor)
- AHNAK (AHNAK nucleoprotein)
- KLF12 (KLF transcription factor 12)
- P4HB (prolyl 4-hydroxylase subunit beta)
- DPYD (dihydropyrimidine dehydrogenase)
- PPFIBP1 (PPFIB scaffold protein 1)
- UBXN4 (UBX domain protein 4)
- B4GALT5 (beta-1,4-galactosyltransferase 5)
- MINDY2 (MINDY lysine 48 deubiquitinase 2)
